# TRICHLOROETHYLENE 6575 mouse GSE24278 sample 3318

Organism: Mus musculus
Source: Enrichr library Drug Perturbations from GEO
Set type: genes differentially expressed after treatment with a drug or compound
Resource: http://www.ncbi.nlm.nih.gov/geo/

Up-regulated or higher (310):
1700048O20Rik 1700113H08Rik 1810009N02Rik 2010003K11Rik 2010107C10Rik 2310043M15Rik 4930444F02Rik 4930579F01Rik 6820402I19Rik 9030407P20Rik 9130401M01Rik 9230114K14Rik A2m AA986860 Abcc4 Acnat2 Acot1 Acot3 Acot9 Actn4 Acyp2 Adat2 Adh7 Afp Agtr1b
Ak7 Akr1b7 Aldh1a3 Ankrd27 Ano2 Ap1s3 Apcs Arsg As3mt Asns Atp11a Atxn10 Bbs9 BC004004 BC048507 BC048546 BC051665 Bco1 Bdkrb2 Blvrb C130081A10Rik C1ql3 Calr3 Cav2 Ccdc167
Ccng1 Cd14 Cd9 Cda Cdkn1a Cebpd Cfap300 Cgn Cgref1 Chrdl2 Cidec Clcn5 Cldn1 Cmtm4 Col15a1 Comtd1 Corin Cpm Cpne8 Cpt1b Crat Crym Cstb Ctps1 Ctps2
Cttn Cyp4a10 Cyp4a14 Cyp4a31 Cystm1 Ddias Ddit4l Ddn Ddx39a Defa23 Derl3 Dnah11 Dnajc18 Dnmt3b Dph6 Dusp10 Dynlt2a3 Dyrk3 Eef1g Efhc2 Eid1 Eif6 Elovl7 Entpd5 Faap20
Fabp4 Fabp5 Fam222a Fbp2 Fgf21 Fgf23 Fhip1a Fkbp11 Fyb2 Gale Galnt10 Ggt6 Gk2 Glt1d1 Gm10030 Gm6787 Gmds Gnat2 Gnb1l Gpat3 Gpr39 Grhl1 Grm7 Gskip Gspt2
Gsta2 Gstm2 Gtse1 Hacl1 Haus2 Hipk3 Homez Hprt1 Hspb1 Hspb6 Htatip2 Hunk Ifi27l2b Igf2bp2 Igsf1 Il6 Impa2 Insl6 Jph3 Klhl25 Krt18 Large2 Lcn2 Lhx1 Lhx6
Lpar5 Lpin3 Lrfn3 Lrp11 Lrrc24 Lrrc39 Mab21l2 Mad2l2 Marco Mesp1 Mlkl Mmp19 Moxd1 Pfn2 Mrtfb Msl3l2 Mt1 Mtnr1a Mvp Mycn Napepld Nek2 Neu3 Nipal3 Nkapl
Nme1 Nol3 Nqo1 Nudt5 Ocstamp Ofd1 Opn3 Or4c113 Or4c35 Orm2 Orm3 Osbpl3 Pctp Pigf Pgm1 Pgm3 Pih1d2 Pir Pla2g12a Plch1 Pld6 Plin4 Plin5 Plpp5 Pls1
Pmm1 Prdx4 Prelid2 Prg4 Prim1 Prr22 Prtn3 Psat1 Psmb3 Psmb5 Psmd13 Psmd14 Psrc1 Ptgfr Ptrh1 Qng1 Qpct Rab11fip4 Rab30 Rab3d Rad51b Reg3b Rexo2 Rnf144b Rpl14
Rps15a-ps4 Rps6kl1 Rpsa Rwdd2a Rxrg S100a8 Saa1 Saa2 Saa3 Scara5 Scyl2 Sdcbp2 Sec13 Sema5b Serinc2 Serpina7 Serpine1 Sft2d1 Sgk2 Sh3bgrl2 Shc3 Shtn1 Slc16a6 Slc22a21 Slc22a5
Slc26a6 Slc35g1 Slc37a1 Slc3a2 Slc41a2 Slc48a1 Slc52a2 Slc6a4 Slc6a9 Smim3 Smpd3 Smyd4 Sntb1 Snx12 Snx7 Spc25 Spin2c Spon2 Sprr1a Spsb4 Srms Srxn1 Ssu2 Stamos Ston1
Sult2a7 Syt12 Tanc2 Tbc1d24 TCTE3 Tex12 Tgoln2 Tigar Tmem238 Tmem41a Tmem62 Tmem71 Tmprss2 Tomm40l Treh Trim2 Trim27 Tspan9 Ttf2 Ttll12 Ubxn1 Ugdh Unc13b Unc93a Vnn1
Wdr31 Wdr54 Wdr93 Wfdc12 Wfdc3 Wnt5b Xlr4b Ydjc Zfp14 Zwint

Down-regulated or lower (290):
Aox3, Wee1, Plagl1, Afap1, Neurl3, Or2y14, Lonrf1, 1810008I18Rik, Slc26a4, Lipc, Slc22a29, Gdap10, Usp2, Sult5a1, Hsd3b2, Elovl5, Cmklr1, Defb19, Tmbim6, Zbtb20, Lingo4, Gstt1, Asl, Pm20d1, Slc17a4,
Dusp1, Sult1c2, Hoga1, Dmac2, Hsd3b1, Hsd3b3, Pde4b, B2m, Tlcd2, Sds, Acy1, Hamp2, Cyp2g1, Zfp871, Gbp2b, A030007N12Rik, Pcsk4, Amdhd1, Acad10, Slc22a28, Itm2b, 4930481B07Rik, Ugt2b1, Gbp6, Htra4,
Mrgpre, Prodh2, Gas2, Fhit, Mup6, Cyp8b1, Pkdcc, 2310081J21Rik, Calhm6, Cyp2c65, Abhd14b, Fos, Arhgap6, Bckdhb, Sc5d, Angptl8, Dpyd, BC089597, Hpd, AI503316, Klf17, Sult1b1, Ces1e, Cyp26a1, 9530039L23Rik,
Ca1, Ahcy, 9830163H01Rik, P2ry1, Slc22a30, Sspo, Mc1r, 9230104K21Rik, Otc, Gbp7, Inhca, Casp14, Bmf, Col27a1, Sugct, Mpv17l, Inmt, Ces1b, Lifr, Cyp1a2, Slc17a2, Sult1d1, Slc2a4, Nat8, Arrdc3,
Cimap1b, Serpind1, Shh, Serpinf1, Acadsb, BC023105, Hmgcr, Fads1, Cyp3a44, Gpcpd1, Pigr, BC029214, Ca8, Pdk1, Lcn12, Cxcl10, Fads2, Thrsp, Acss2, Col14a1, Ak4, Tcn2, Pxmp2, Slc47a1, Tm7sf2,
Ppm1k, Akr1c20, Adgrf1, Or2l13, Armcx6, Apoe, Fzd8, Abcc6, Pemt, Spp2, Cpb1, Akr1d1, Col18a1, Gch1, C730036E19Rik, Nherf1, Tk1, Dnajb1, Ly6c2, Ccdc117, Cry1, Dnase1l3, Fmo3, Abca8a, C2,
Tecr, Slc15a4, Scd1, Cyp2d10, Gbp8, Ropn1l, Or8s2, Slc16a2, Macrod1, LOC269472, Slc22a26, Cfhr2, Pate5, F5, Coq10b, Afm, Lctl, Ifit1, Ca3, Shcbp1, Oas2, Itih1, Ubc, Gpld1, Cyp4f18,
Agmo, 5830407P18Rik, Klhl21, Ugt1a9, Cish, Apol10a, Cyp3a16, Wasf1, Trhde, Il1rap, Gamt, Zfp536, Clhc1, Mid1ip1, Aldh4a1, Trib1, Spn-ps, Klkb1, Kntc1, Alas1, C1s1, Plk3, Apol9a, Cfhr4, Cyp2c39,
Spry4, Cyp2c37, Ces1h, Gls2, Dmbt1, Tnxb, Or14j3, Phlda1, C530036F05Rik, Dio1, Osgin1, C4b, Irf2bpl, Noct, Idi1, Naaladl2, Asgr2, Agt, Ccnd1, Hsd17b1, Prnp, Ugt3a1, Rnase10, Dusp6, Susd4,
Dbt, Serpinh1, Gulo, Hsd17b6, Ugt2a1, Slco1a4, Clec2d, Ugt1a1, Gm14430, Tex26, Hsd3b5, Cfh, Omd, Ces1g, Fasn, Apoa1, Irf5, Acly, Sucnr1, Slc22a1, Tprkb, Vgll4, Akr1c19, Gas1, Nampt,
Atp12a, Ces1d, Raet1a, Nrep, Hgfac, Lrat, Serping1, Iah1, Chaf1b, Ghr, Slco1a1, Clcn2, Rgs16, A330023F24Rik, Slc43a1, Stra6, Ces2a, Elovl2, Tle5, F13b, Cyp4f15, Mug7-ps, Egr1, Tmem25, Afmid,
Jun, Slc27a5, 4930581F22Rik, Gstm7, Mme, B230114P17Rik, Abhd17b, Hspa1b, Tent5c, BC024137, Acsm5, Papss2, Gbp4, Dpf1, Gsta4

Study: GSE24278
